MYL6B
Homo sapiens, CM4AI KOLF21J CRISPRi Gene Perturbation Atlas, Harmonizome

Up-regulated genes (185):
NXPH4, LIAT1, NPPB, USP3, CDCP2, UMOD, TMPRSS11E, EFHC2, SPINT4, LTB, ALOXE3, C21orf140, POSTN, FAM193B, KLHL31, ZNF777, LY96, ZNF843, SERPINB3, SOWAHB, TBC1D21, CDH17, RPL34, PTPRC, IGFL3,
TEX13B, VWA5B2, TMEM273, ASB11, TSC22D2, KRTAP13-4, FKBP4, PLAAT2, TEKT2, ADTRP, COL6A5, UCP3, USP40, GJB5, BANF2, NUTM2A, ISYNA1, DLL3, HAT1, SURF4, OR56B1, TBK1, SPINK9, NANOS3, PPFIA4,
CAB39L, TSPAN1, CORO1A, IRF8, RAD51AP2, KIAA1755, SERPINA1, ZNF593OS, DGCR6, THEMIS, MAPK6, LOC107986837, CCDC6, C16orf78, LTK, RGS11, CD8A, BTNL9, FAIM2, CEMP1, IFITM10, CLK4, GLYCTK, SCGB3A1, SLFN11,
MYO1G, LRRC73, OR7C1, HECTD3, OR5A1, ZAR1L, RCVRN, APBB1IP, CLEC4G, CSF1R, CRY1, CABCOCO1, RPL31, GPR150, RELL1, CFHR1, MAB21L3, AQP1, TTLL8, FAM184A, KRTAP10-3, LRRC56, NT5C1A, CLCA2, TTC39B,
GOLGA7B, KLHL24, CSAG3, OSTN, ARSH, GALP, HAMP, UBE2L5, CARS1, KRTAP5-8, IL21R, H1-6, TSPAN8, FGF10, CDKN1B, DNAH10, ARHGEF38, MS4A18, MAGED4, PABPC1L2B, RGS4, B4GALNT1, WNK3, EXOC3L1, FBXO10,
ANKRD2, CD19, GPR35, RSPO3, SCGB1A1, FCGR3A, AGAP2, MYH8, DES, AZGP1, CD300LG, RTL9, PCDHGA1, HEATR3, UGT2A1, KCNJ15, NANOS2, FAM220A, LRRC46, SCPPPQ1, SPDYE2B, GPALPP1, SLAMF1, BDKRB2, MMP13,
GJB6, PCDHAC2, PRG3, SPATA3, ASTL, OR2AJ1, TCF3, GATA1, HTRA4, GAGE10, GMFG, ABCC12, SLC39A5, POU2AF1, DHH, GOLGA8N, NEBL, CYP24A1, PSORS1C1, CTAGE9, ARHGAP36, MPO, SOX2, LRRC52, TMEM132C,
CFAP184, LCN15, SIRPB1, RASSF8, RIPPLY3, MYLK2, GP5, FAM167A, ASCL5, CCR1
